Set: High-Throughput 3T3-L1 Kdm5C Knockdown GSE147997 1
Species: Mus musculus
Database: Enrichr library RNAseq Automatic GEO Signatures Mouse
Study: GSE147997
Set type: genes differentially expressed between conditions of a GEO RNA-seq study

Up-regulated or higher (250):
A630023A22Rik, Gmfb, Plau, Man1b1, Ubfd1, Inhbb, Chrnb1, Blmh, Kcna4, Trak2, Nfkbiz, Dbn1, Ctc1, Slc12a1, Aqp5, Pdia4, Adra2a, Chic1, Pxdn, Xlr, Chmp1b, Proser1, Glipr1, Prkcsh, Agpat4,
Limd2, Xbp1, Ccn4, Zfp9, Tnfrsf4, G430095P16Rik, Asph, Nras, Zbtb10, Zfp532, Tmc7, Lamc2, Morf4l1, Rtn4rl2, Sh3bgrl2, Edc3, Eno3, Serpinb9b, Cenpt, Lyn, Creb5, Kif7, Il6ra, Uchl1, Cgnl1,
Golm2, Hinfp, Frrs1, Plod2, Ctnnd1, Hif1an, BC052040, Ctsc, Ecel1, Zfp281, Dock4, Ei24, Apbb1, Uggt2, Ecm1, Trappc2, Arhgap42, Emc3, Ccn5, Brme1, Ikbkg, Klhl30, Btbd19, Trim65, Rasa4,
Ifi27, Lpp, P3h2, Fam131b, Npepl1, Nes, Epb41l3, Palld, Mbp, Ermp1, 4833439L19Rik, Ptbp3, Prkx, Erlin2, Tnks, Morn4, Phaf1, Syt8, B3glct, Septin2, Plac1, Mmp10, Fem1b, Prr14l, Cxcl12,
Rdh5, Pla1a, Lif, Hmgcll1, Akap12, Ccl9, Frk, Usp42, Bmp1, Cttnbp2nl, Tax1bp1, Loxl2, Zfp597, Cul7, Pibf1, Tnrc6a, Fam20a, Gpalpp1, Gpr176, Lipg, Map1b, Scmh1, Cd93, Galnt1, Itga2,
Fmn1, Mettl6, Sestd1, Nthl1, Mtor, Sfr1, Hspa5, Slc44a2, Gldc, Crtc2, Smarcd3, Dip2a, Ints6, Stau1, Rfx7, Zbtb38, Sparc, Nsd1, Arhgap1, Ireb2, Atxn7l3b, N4bp2, Lrfn4, Podnl1, Stambpl1,
Gfra1, Maml2, Uhmk1, Snx24, Chfr, Pdgfb, Zc3hav1l, Thtpa, Tmf1, Itch, Lrrc57, Gcnt2, Rbpms, Il34, Bcorl1, Nek6, Tnfrsf10b, Ppp1cb, Plxnb1, Mat2b, Lpin3, Umad1, Tert, Snap23, Slc39a9,
Wfs1, Dpy19l4, Clcn5, Snrnp48, Col7a1, Tgfb2, Lmod1, Rcn1, Magt1, Cilk1, Ap1g1, Ccnd2, Cdc50a, Apol10b, Golph3, Nlrp4e, Ano1, Celf4, Fosl2, Lims1, Tspan2, Hycc2, Fblim1, Gm34224, Celf2,
Epb41l2, Pi4k2a, Mreg, Kif1b, Brwd3, Cdc42ep1, Lsp1, Igsf9, Patj, Cela1, Asphd2, Pappa, Sh3yl1, Acbd3, Tepsin, Ccdc180, Nfil3, Gsto2, Srpra, Hspb2, Cnr1, Ibtk, Ctxn1, Csnk1g1, Gstp1,
Cd300lb, Arid5a, Dennd2b, Appbp2, Zc3h7b, Ube2r2, Nupr1, Ap4e1, Rnmt, Kif5c, Lpar2, Nectin2, Ak4, Kcnk2, Vps4b, Mpzl1, Ppt2, Epb41l5, Zdhhc12, Zfpm2, Angpt2, Crnkl1, Rps6ka2, Smpdl3b, Flt1

Down-regulated or lower (250):
1110065P20Rik, Acaca, Acap3, Acat1, Acd, Adprh, Aff1, Akt1, Akt2, Aldh9a1, Ankrd54, Apip, Arf3, Arfip1, Arhgap18, Arhgef7, Arl3, Arpc5l, Ash1l, Atad2b, Atp5mj, Atp8b2, Babam1, Bad, Bbln,
BC029722, Bcl2l2, Bcl9l, Brf1, Calm3, Calr, Cars2, Cbfb, Cbr1, Cbx6, Ccdc167, Ccdc6, Cenpb, Chchd6, Chka, Chp1, Clcn4, Clstn1, Clta, Cmtm6, Cops7a, Cox7a2l, Crebbp, Ctdspl, Cyth1,
D5Ertd579e, D630045J12Rik, Daglb, Dazap1, Dcp2, Dennd1b, Dhdds, Dnajc14, Dnttip1, Ebp, Echdc1, Eci2, Edem3, Edf1, Eef1b2, Efl1, Egln2, Ehmt2, Eif4b, Elac1, Elovl1, Ephb4, Eri3, Etfb, Evc,
Fam168b, Fam20b, Fbxl15, Fbxo3, Fhip2b, Fkbp5, Fkbp8, Flnc, Flot2, Foxd1, Frs2, Galnt10, Gdf11, Gltp, Gm13285, Gm4332, Gm9922, Gnb2, Gnl1, Gopc, Gorasp1, Gpam, Gpatch11, Gphn, Grb2,
Gse1, Hadh, Hdgfl3, Cpd, Hspa1a, Hspa1b, Hspb8, Igf2bp2, Ilkap, Ino80, Isoc1, Jrk, Kat6a, Kdm2b, Kdm5c, Kif13a, Kitl, Klhl25, Kmt2d, Llgl1, Lnx2, Lpin2, Lrig3, Lrp11, Lzts2,
Macrod2, Map3k6, Map4, Map4k4, Mbd2, Mcu, Mfap3, Mfhas1, Mgat4b, Mknk2, Mllt6, Mrm1, Mrpl17, Mrpl4, Msmo1, Msrb1, Myd88, Napepld, Ndst1, Nop53, Nrn1, Nsa2, Nudt9, Nxt2, Pacc1,
Pank1, Pcnp, Pdcd7, Pde3b, Pdhb, Pdik1l, Pgap3, Pgls, Pgm1, Pih1d1, Pip4k2b, Plagl2, Plekha1, Plxnb2, Poglut3, Ppargc1b, Ppbp, Ppp1cc, Ppp1r37, Ppp1r9b, Ppp2r5c, Psmb10, Ptp4a2, Ptrh1, Rab11fip3,
Rabl6, Ralb, Rarg, Rbck1, Rbm22, Rbsn, Rel, Retreg3, Rfxap, Rhod, Rnf139, Rnf40, Rnf6, Ro60, Rpia, Rpl13a, Rpl18a, Rpl27-ps3, Rpl28-ps1, Rpl3-ps1, Rps6kb1, Rps6kb2, Rps8, S1pr1, Samd4b,
Samm50, Sar1a, Sem1, Sergef, Setd1b, Sgk3, Sgpp1, Sh2b2, Shkbp1, Slc25a12, Slc25a39, Slc45a4, Spryd3, Ssr4, St3gal2, St6galnac6, Strbp, Suox, Taok3, Tbc1d10a, Tbc1d4, Tex2, Thumpd2, Tiprl, Tmem222,
Tmem94, Tnrc6c, Tpt1, Trappc2l, Trub1, Ubac1, Ubxn1, Ufc1, Unc5c, Usb1, Usp12, Wdr41, Xxylt1, Zbtb12, Zbtb18, Zbtb22, Zbtb7a, Zfp12, Zfp13, Zfp524, Zfp644, Zfp692, Zfp984, Zfr, Zmiz2
